Organism: Mus musculus
Source: Enrichr library RummaGEO DrugPerturbations 2025
Set type: genes differentially expressed after treatment with a drug or compound
Resource: https://rummageo.com/

Up-regulated or higher (1422):
Sesn3 Map3k7cl Obsl1 Anxa6 Tmem120a Slit3 Capns1 Cebpa Emc6 Ufc1 Bltp3b Klhdc8b Col20a1 Klc1 Tssc4 Ppp1r14b Use1 Sec11c Actr1b Tbc1d10b Fnta Akap7 Aqp5 Trmt112 Iffo1
Sirpa Rex1bd Maff Lmo7 Atxn10 Pcgf3 Chrne Paxx Dock7 Krt8 Crip2 Katnal2 Slc35f5 Rbp1 Itgb1 Anxa1 Arpp19 Lrp1 Tmem222 Tmem52 Resf1 Mettl21a Atp5me Tlnrd1 Slc2a6
Irf3 Lzts2 Brat1 Catsper4 Gstk1 Yrdc Tcp11l2 Mrpl33 Apoa2 2900026A02Rik Pfdn5 Zc2hc1a Marchf2 Rpl27 Pgm5 Pou6f1 Cyfip2 Atp6v0d1 Dynll1 Anapc2 Zswim4 Anapc7 Cacna1g Rras Timm10b
Sdc4 Dnajb6 Dynlrb1 Dtx2 Ass1 Krt18 Mtnr1b LOC728392 Kctd2 Lmod2 Hpgd Ier5 Txnip Pomp Aurkaip1 Macrod1 Hsf2bp Gnb3 Dspp Tom1l2 Cdh13 Elovl3 Mmp8 Depp1 Ndufaf8
Habp2 Ntaq1 Hspa1l Atp5if1 Mrps34 Commd1 Swi5 Tbce Bean1 Hcfc1r1 Zfp593 Nbdy Arf5 E2f8 Hsbp1 Lrfn3 Ndufa7 Rab1b Bbc3 Apoc1 Slc10a3 Timp1 Tekt5 Rpl39 Abhd2
Nol3 Mmp2 Serinc5 Mmp11 SERF1B Pld3 Mt4 Rps14 Cdh11 Serf2 Eef1b2 Pex39 Fyb1 Sat2 Adrm1 Chmp2a Kat2b Cidea Tmem252 Stk36 Cyld Cfap410 Mymx Derl1 Lin37
Prune2 Psmb3 Dnase2a Pdcd6 Gpx4 Akr1a1 Plekhb1 Ccdc107 Psat1 Psmb1 Srxn1 Lrrn1 Tlr4 Nes Asap2 Ypel3 Hoga1 Runx1 S100a6 Anapc13 Nemf Slc43a2 Tomm7 Patj Sik1
Plekhj1 Dnajc9 Arl2 Pdcd7 Ndufb7 Fbxo30 Akain1 Pierce1 Ccdc141 Dmpk Kcnq4 Trim8 Gpx1 Arhgap36 Atp6ap2 Tgfbi Lingo1 Ttc39c Nans Lamp1 Nfe2l1 Utp14a Hspa1a Ctxn3 Tnnc1
Hip1r Mtmr11 Ddt Slc26a1 Dnm2 Otud1 Tnnt1 Chrnd Tmem53 Sycp2l Fhl1 Lnpep Vamp2 Gpsm2 Shisa4 Cdk2ap1 Rab13 Tmco4 Rasa4 Snrpe Col7a1 Pgd Hsp90ab1 Spsb1 Dpep2
Cox19 Gga2 Sgms2 Ttc33 Sbno2 Med11 Pdcd6ip Rbm8a Myf6 Sbk1 Myoz3 Golm2 Aebp2 Nop53 Scand1 Ccdc192 Arpc2 Glis1 Mthfd2 Mfap5 Dusp29 Ctsz Psmb6 Eif3g Ptpn23
Myo18b Ubl5 Igfbp6 Camta1 Anpep Ppfibp1 Sqstm1 Micu1 Pals2 Mcrip1 Nme4 Map3k9 Tjap1 Cacna1a Espnl Rab11fip5 Mrpl52 Pi4k2a Alb Clta Cxcl16 Romo1 Calml4 Myh1 Bcap31
Srgap3 Map1lc3a Avpi1 Mtus2 Diablo Ap1g2 Ptgfrn Snai3 Btg2 Hdac4 Galr2 Raf1 Dvl3 Eif3d Dbnl Psmd4 Spp1 Plbd2 Cd28 Evi2b Dusp4 Ssu72 Rpl41 Arhgap44 Fosl1
Tmem50a Nucb1 Myoz2 Macf1 Arhgef37 Cavin4 Lrrc8d Pdk3 Laptm4a Ccn2 Borcs8 Pdcl3 Hmgn2 Pgap2 Eda2r Cox14 Sctr Prr12 Mfap2 Shisal1 Twnk Kars1 Galnt5 Fam13a Copz2
Ap2s1 Itpkc Myo1a Gstt1 Il22ra2 Coasy Nenf Klhl41 Tsc22d4 Skic2 Ablim1 Zscan18 Neurl2 Ttc9 Cystm1 Pknox2 Ctu2 Pepd Lysmd2 Nkx3-1 Gjb6 Dapk2 Gdi2 Terf2ip Aif1l
Vps26c Atp6v0c Ebpl Fth1 Cd81 Chmp4b Mapre3 Acox1 Psmd13 Sema4a Mgat4b Mymk Sacs Polr1d Arl6ip4 Nt5c2 Psmd7 Selplg Hsd17b8 Anxa11 Gabarapl1 Frg1 Aup1 Egf Ehmt2
Sbk3 Prmt1 Usp20 Tyrobp Tead4 Espn Tpm2 Svopl Zdhhc14 BOLA2B Gabarap Cacng1 Ppfia4 Nono Tomm20 Supt3 Rfx7 Neu2 Tgif1 Stk11ip Grina Lsm7 Rtl6 Psmb4 Rnf115
Rpl37a Hint1 Sap30bp Rps19bp1 Proser2 Aspscr1 Phlda3 Ccdc124 S100a1 Nsmce3 Pld1 Dctn5 Ccr2 Myl4 Rras2 Emc3 Ercc1 Spmip3 Rps5 Edf1 Hexa Tiam2 Pgrmc2 Tmem256 Xpa
Bag1 Ccndbp1 Tent5a Oaz1 Ctsa Apobec2 Arf6 Galk2 Rab5if Cyb5a Traf2 Dysf Pold4 Mrpl54 Krt80 Septin5 Trp73 Nudt14 Lyrm4 Sestd1 Asb6 Tmem202 Psmc3 Tor3a Dusp28
Atat1 Pnrc1 Atp9a Lrrfip2 Relb Uchl1 Stx11 Htatip2 Nedd8 Ubxn11 Ngef Gas6 Sln Zfp579 Hes6 Dmwd Rassf4 Ptpn2 Pak4 Stat3 Muc15 Ctsk Dpep1 Ltbp3 Myl6b
Egr1 Mrps15 Gprasp3 Trim63 Thnsl2 Rbfox2 Lamtor1 Atp6v0e Erbb2 Ubtd1 Adprh Psmd11 Clec12a Spsb2 Rps29 Abcg2 Chrng Bpifb1 Dock2 Rps23 Cryab Aknad1 Esyt1 Adamtsl5 Cldn9
Fam89b Usp28 Fxyd1 Mast2 Id2 Anxa13 Psmd2 Exosc4 Tppp3 Ltbp1 Gtpbp6 Trappc4 Hk1 Uqcc3 Rpl18 Faap20 Cisd1 Snapin Usp13 Ndufb3 Tmed9 Myh7b Rps9 Crip3 Txn2
Cd101 Tns3 Tnnt2 Pstpip2 Hmces Atp5mg Dhx34 Adpgk Spink5 Tpbgl Sema3b Psmb5 Pcp4 Map4 Rdh12 Mindy1 Tmem62 Sox11 Cd74 Atp6v1a Akirin2 Acot9 Cd82 Crppa Cdkl3
Mybph Pmm1 Abra Mycbp2 Chp1 Flot1 Sstr2 Fbxl13 Nfkbib Fndc10 Bin1 Dlk2 Tgfb1 Tnip1 Myh8 Jsrp1 Myo18a Slc9b2 Zfp385c Rgs10 Nudt16 Abhd17c Ulk3 Ankrd35 Ctss
Snx8 Nav2 Sh2d4a Apod Itgb1bp2 Slc37a1 Abcc8 Cx3cl1 Ash2l Pcbp1 Nfkb2 Ergic3 Fam234a Prr32 Nabp1 Nckap1 Scg3 Zdhhc1 Cpne2 Sap30 Tnfaip8l2 Rnase4 Tspan8 Esd Tmem151a
Marveld2 Trim47 Slc20a2 Ano10 S100a16 Pacsin3 Pebp1 Fam174c Sbk2 Niban2 Pabpn1 Commd9 Card19 Coq8b Gpnmb Fntb Cabin1 Cfh Vps51 Cables1 Adam8 Dbi Nsfl1c Dctn1 Cdc42
Rps11 Ldlrad3 Mocos Itm2b Igdcc4 Foxo3 Ablim2 Csnk1g2 Nckap1l Psmd6 Trir Lamtor2 Hprt1 Tbcc Pianp Tceal7 Cd68 Itgb2 Gdf5 Klf5 Lyplal1 Klhdc1 Srp9 Tafa5 Trp53
Pcbd2 Slc48a1 Cd55 Scel Plcd3 Cebpb Guk1 Surf4 Smtnl1 Rbm47 Tmem205 Bud31 Tsg101 Gadd45a Hspb8 Aopep Tsc22d3 Orai2 Ift122 S100a3 Zfp703 Arl2bp Xirp1 Lage3 Tbc1d8
Med9 Ect2l Iyd Maea Cox8a Stat5a Psd Snd1 Spg21 Smim19 Iqank1 Jund Map2k3 Chrna9 Rela Ensa Flot2 Lrrn2 Midn Eif4ebp1 Itgav ZNF248 Aamdc Arl4d Tbc1d31
Ube2m Erbin Tspo Ppp1r15a Il11ra1 Egln3 Ccdc159 Map3k14 Coprs Ube2g2 Slf1 HLA-DQA1 Carns1 Tmem158 Rplp2 Smdt1 Pnpla2 Rpl28 Ccdc181 Osbpl5 Ptprf Mcl1 Actn2 Tomm34 Myo5a
Eif3b Trappc6a Rb1 Acot6 Gnl1 Chmp3 Gsn Rrad Flii Mettl27 Apbb1 Ost4 Ncbp1 Zfp414 Clic4 Rbm42 Plekhh2 Ndrg2 Plekhg5 Vwc2 Arl6ip5 B4galt5 Ddb1 Rsrp1 Lypla2
Tjp3 Tec App Rgs7 Tmem176a Rassf7 Mypn Oxtr Pgpep1 Tspan15 Bcl11b Ccdc12 Angpt4 Rhoa Cops9 Uck2 Olfml2a Strada Fis1 Anxa7 Impdh1 Rap1gap2 Pkig Ndn Sh3d19
Sack1h Gpt Parp3 Plp2 Ucp2 Trim72 Cyb5r1 Ap2m1 Map1a Uqcrh Trim7 Ephb3 Rpl3 Tut1 Parm1 Plcd1 Cyb5r3 Sf3b5 Mrps12 Manbal Podnl1 Me2 Drg1 Prob1 Cox7c
Rin1 Pak1ip1 Opn1mw Tmem140 Src Foxp4 Ttll1 Kcnn3 Cobl Rplp1 Krt222 Slc44a1 Zrsr2 Ankrd1 Anxa4 Fst Pitx3 Sem1 Tomm6 Zfp385a Psmc4 Cltb Sema4b Lgals3 Stmp1
Otub1 Tmem132a Fam110a Septin11 Myoc Gskip Wdr13 Mab21l3 Ccn5 Kcnq5 Morc4 Sf3b6 Lsm4 Napa C1qb Stambp Uqcrq Fbxo24 Ino80c Lgmn Sod3 Lzts3 Maged2 Cacng4 S100a10
Smpx Birc2 Cplx1 Ankrd10 Ppp2r1a Chchd7 Golga7b Akap11 Gramd1b Grin2c Fsd1l Polr2g Txndc17 Sccpdh Itga7 Tmco6 Csrp1 Ap1s1 Tbcb Nploc4 Susd3 Eef1a1 Hsf4 H2aj Cox17
Flrt2 Rab15 Tceal5 Ucp1 Wrnip1 Prdx2 Brk1 Wsb2 Maged1 Stom Sec22c Fhl2 Atp6v1d Cirbp Ppp1r16a Cav3 Spcs1 Fam171b Dusp18 Hsd3b7 Mdp1 Cstb Chrnb1 Psma4 Ninj1
Syf2 Map1b Rcn2 Med15 Rexo2 Cdk9 Tpd52l1 Tnni1 Gins2 Enkur Nagk Grb2 Fbxl16 Kif5a Panx1 Mvd Cpd Ezr Crnkl1 Des Pcbd1 Smim11 Rps6kb2 Tubb6 Ndufa1
Ptms Cpe Klhl40 Egr3 H3-3B Tyk2 Rpl14 Urgcp Msln Trafd1 Dync1i2 Tom1 Mustn1 Rpl19 Pdcd5 Cst6 Vars1 Armc10 Nxn Neurl1a Pacrg Tpgs1 Tiparp Agrp Nhsl3
Ubxn6 Atp6v1f Sack1f Rnf145 Igfbp2 Mpzl3 Wbp1 Sod1 Btf3 Zfp641 Cdkn1a Psme3ip1 Tfeb Myog Galns Yipf3 Bbln Rab31 Cimap1c Cd2bp2 Akip1 Ldlrap1 Tmbim1 Arl8a Rpl36a Rpl36al
Rps27a Oaz2 Tspan17 Xbp1 Cd63 Sh3bp5l Adora1 Dock8 Aprt Rps10 Chmp1a Cd151 Gpatch3 Med16 Nfatc2 Tmem19 Cdk2ap2 Atrnl1 Kank1 Stn1 Atosb Nfkbie TP63 Hsd17b10 Mxra8
Itga9 Vapb Myh3 Capn2 Mllt11 Scx Diaph1 Rlim Slc4a3 Serpine1 Pyroxd2 Aacs Bcat2 Bola1 Osbpl3 Evi2a Psmc1 Pitx2 Il20rb Vps37c Stard10 Dhrs9 Ric8a Aldh2 Cacnb1
Nol7 Tmem176b Bin3 Slc49a3 Psmc2 Zp1 Dctn2 Ppfibp2 Tal2 Pheta1 Brms1 Zfp622 Glul Hdgf Wdr47 Tpd52l2 Cyb5r2 Cblc Rps20 Tbca Tpbg Slc9a9 Isca2 Fam32a Lamb3
H2ac1 Slc35e4 Babam2 Plpp1 Pld4 Ubash3b Reep2 Psma2 Prss12 Cttn S100a13 Rilp Nt5c Cspg4 Cyth2 Cd300lb IFI27L2 Spock2 Slc25a37 Sart1 Mapkapk5 Agpat2 Aggf1 Mcu Prrx2
Catsper2 Igsf1 P2rx5 Rrp1 Nup93 Abraxas2 Gramd1a Csnk1g3 Hspa2 Rabep2 Bex2 S100a4 Ttll12 Pttg1ip Mpp1 Rpl38 Rad52 Echdc2 Dusp2 Rhpn2 Ypel1 Rnf10 Usp11 Kif24 Tmem43
Creb3 Sack1g Zfyve1 Arl4a Serinc2 Bag3 Pcgf2 Scml4 Lox Fez1 Gadd45gip1 Upk1b Cmas Th Micu2 Slc23a3 St6galnac4 Klhdc8a Sohlh2 Phlda1 Hspb7 Atp6v1h Agap3 Ccng2 Ampd3
Trim11 Mdm2 Csrp3 Mrpl28 Cfl2 Foxo1 Wdr31 Acss1 Hnrnpu Trpt1 Kctd7 Bloc1s1 Pon2 Psme2 P4ha3 Opn4 Peg10 Pkp2 Rpl18a Tceal8 Atp6v1e1 Ap2a1 Ap1s2 Mt3 Lancl1
Ramp1 Sbds Micall1 Dbh Rapgef1 Ttr Rps26 Perp Rundc3a Lpin2 Qng1 Adprs Slc18a1 Mrpl43 Arhgap45 Hspb1 Chkb Rom1 Zap70 Tigit Hspb3 Oga Acox2 Mfap4 Ripply1
Plekha1 FTL Zkscan6 Ppp1r35 Kcnn4 Smg9 Art5 Emp2 Napb Tmem134 Ccdc136 Yju2b Arfgap3 Rpl23 Fibin Usp5 Eif5a Dync2i1 Zxdc Pygo2 Phf20 Rpl27a Asl Mpg Laptm5
Galnt7 Prnp Pa2g4 Ccn1 Prss23 Comtd1 Lmna Tmbim4 Actr1a Fau Cep170b Tspan13 Ikbkb Ranbp10 C2cd5 Uap1l1 Qsox1 Msantd3 Cast Ubxn4 Fndc9 Cd72 Psmc5 Popdc3 Psma7
A4galt Ipo4 Srpk3 Psmd3 Inafm1 Prkcq Zfp346 Ube2z Zfp318 Abcf1 Shc4 Klhdc7a Uqcc2 Fetub Cdc42se1 Adck5 Ctsl Nab2 Rabac1 Tdrd9 Pdgfra Grhl3 Syvn1 Znhit2 Arrdc3
Cfap36 Ddc Jup Siah2 Il36g Arpp21 Angptl4 Txn1 Gja3 Gdi1 Get4 Add1 Aox1 Fggy Wdr83os Stx4a Nudt16l1 H2ac19 Tsc22d1 Usp50 Pbxip1 Pdlim3 Armh4 Ppp1r37 Slc12a4
Abtb1 Ctdp1 Zfp36 Mgp Tlr2 Mknk2 Chchd2 Fgfr1 Astn2 Gria1 Rps28 Batf3 Mvp Sh3pxd2a Lrp11 Errfi1 Insyn2b Ctdnep1 Bod1 Lims1 Cnksr1 Ik Plekho1 Prex1 Adcy2
Ahnak Mlycd Srp14 Eid1 Hspb2 Pstpip1 Thbs3 Vash2 Timp2 Tiprl Zfp865 Dvl1 Dgat2l6 Tbx1 Agmat Frem2 Ugcg Rab40b Dda1 Plekhh1 Cilp Tcta Palm3 Lgals1 Chrna1
Rab11b Pcnx4 Selenow Sf3b2 Ahnak2 Myom3 Zdhhc18 Ndufa2 Ppp1ca Wdr55 H1f8 Dgat1 Slc66a2 Vti1b Prkaa1 Phldb1 Usp4 Vac14 Rccd1 Ppp2ca Dapk3 Rbbp4 Med28 Raph1 Atg4a
Aqp9 Rgs11 Ncam1 Anp32b Plxnb2 Hsf2 Junb Npdc1 Arhgdig Plekha5 Atox1 Cldn2 Mogat1 Srpx Camk2d Grhl1 Ankrd55 Clca1 Orai1 Man2c1 Mlip Rhog Etfbkmt Rps19 Mbd3
Nat9 Psmd5 Ccdc97 Nlrc3 Adtrp Pfdn2 Pcdh7 Eid2 Fdx2 Vcf1 Entrep1 Hephl1 Mamstr Eif1b HLA-DMA Abhd4 Rab2a Angptl2 Anxa2 Akt2 Dclk1 Kcne5 Prmt2 Rpl13a Nosip
Rhoc Ncs1 Wwp2 Thpo Cog1 Cers6 Scn5a CKMT1B Fxyd6 Ift57 Hgs Trappc2l Casp3 Lrrc47 Zp2 Rab24 Rnh1 Otulin Sync Stau2 Eif6

Down-regulated or lower (1346):
Plcd4, Ccdc6, Cyp19a1, E2f6, Ric8b, Procr, Grtp1, Rhoq, Fam131a, Thsd4, Coq9, Nktr, Slc25a40, Papola, Pkn2, Paqr9, Tbxa2r, Rtn2, Lmo4, Sfrp2, Map4k5, Inpp5j, Eif4b, Ttc28, Pitrm1,
Togaram1, Racgap1, Dennd1b, Acat1, Tmem64, Pdhx, Slc25a19, Mapk14, Atp5f1a, Echdc1, Gimap8, Csde1, Lypd6, Mybpc2, Klhl21, Ric1, Anks1, Zfp62, Yy1, Mlf1, Adss1, Tlcd3b, Plaat3, Gadl1, Sash1,
C1galt1, Fmnl2, St8sia6, Map2k6, Chek2, Rnft2, Magix, Elovl5, Rap2c, Kras, Nek9, Immt, Cyp39a1, Acta2, Mospd2, Ttll7, Rps6ka2, Tom1l2, Pbrm1, Adam9, Lpp, Sytl2, Usp6nl, Rgs5, Adgrg6,
Inha, Dnm3, Camk2a, Garre1, Wipf1, Tiam1, Dmxl1, Hspa12a, Nfatc3, Trdn, Nos3, Ednrb, Cdh4, Umad1, Dkc1, Acvr1b, Capza1, Abcd2, Nrep, Fermt2, Fsd2, Dusp8, Serpini1, Lifr, Fndc5,
Ndufa8, Cop1, Snx18, Tafa4, Wfikkn2, Arfgef1, Knop1, Gadd45b, Ptpn11, Clasp2, Dcp2, Pcdh17, Lgr6, Kpna1, Rgs9bp, Ppp1r16b, Mstn, Hook3, Stab2, Grm8, Trmt2b, Adamts8, Gja5, Samd9l, Pax7,
Dennd4b, Ndufs1, Mcm5, Susd4, U2surp, Pdgfd, Eno3, Dll4, Psme4, Pm20d2, Adi1, Tnks2, Asb14, Mtss1, Snrk, Osgepl1, Aars2, Pde7b, Rps6kb1, Rxrg, Ep300, Bcl6b, St3gal1, Dnajc21, Fscn1,
Uqcrc1, Ppfia1, Ky, Abcb9, Tmod3, Abcb7, Styx, Pmpca, Gpr155, Ndufaf1, fh, Nherf2, Myo1b, Numb, Stard4, Anp32a, Ppp1r13b, Dnajc28, Dpp9, Mapk9, Chn1, Myadm, Pgam2, Abcc9, Mtus1,
Zfp532, Chchd3, Apoo, Mpp2, Gnao1, Cxcl9, Nab1, Papln, Tanc1, Dhodh, Igf1, Zc3h11a, Spry4, Ckm, Tpcn1, Ppargc1a, Fhip2a, Cebpg, Selenot, Shisa3, Ndufaf4, Ethe1, Tmc8, Smurf2, Ecpas,
Cflar, Spata13, Lama4, Qki, Dlat, Cdh23, Bptf, Sec61a2, Rtn4ip1, Faap100, Acad11, Dicer1, Hsd17b4, Psme1, P2ry1, Mzt1, Tars3, Rps6ka5, Tcf7l2, Mtr, Glrx, Grm1, Cib2, Clspn, Gtpbp10,
Ubac2, H3-3A, Synm, Flt1, Tppp, Ube2d3, Pdha1, Notch4, Mmd, Dok4, Zfpm1, Cdin1, Eif5, Tug1, Lmbr1, Hltf, Mims1, Piezo1, Crybg3, Kcnj15, Plxdc1, Bmpr2, Elk3, Lrrc14b, Map3k4,
Atp11c, Rilpl1, Rhot2, Lrig1, Kif1c, Pde4c, Pfkm, Atp2a1, Heyl, Rnf125, Gba2, Capzb, Slc40a1, Stxbp4, Dcaf5, Cavin2, Sephs1, Arhgap5, Tspan14, Col4a3, Crybg1, Gimap4, Gfm2, Gatc, Deptor,
Sox6, KIAA0040, Ptbp3, Tmed7, Fastkd1, Pag1, H6pd, Lrp6, Ptpn3, Txlnb, Tenm4, Slc2a5, Laptm4b, Smyd2, H2az1, Actn3, Yes1, Fgfbp1, Opa1, Tab2, Sox13, Tspan2, Amigo3, Macrod2, Kcng4,
Aldh7a1, Plekhg2, Map2, Srgap2, Mfn1, Cpm, Cdh5, Lrrc20, Itpkb, Masp1, Mia3, Magi3, Ets1, Tead1, Slc27a1, C2cd2, Hccs, Fgf6, Nfib, Pecam1, Atp5f1b, Eng, Efr3b, Oxct1, Rin3,
Thy1, Calm3, Pfkfb1, Myl3, Slc35a3, Zswim9, Zfp652, Fgd5, Nrp1, Snap29, Enpp2, Qtman, Rtkn2, Adgrl2, Msrb3, Upf2, Bcs1l, Aldh4a1, Cldn12, Arhgap19, Fcho2, Steap3, Itga6, Abcc4, Me1,
Sox17, Acacb, Smco4, Nid2, Actg1, St3gal2, Daam2, Pkm, Capn7, Trim37, Nts, Tor1aip1, Col4a4, Jph1, Clcn5, Cttnbp2nl, Acot13, Has3, Mtmr3, Map3k5, Ubqln4, Def8, Sbno1, Gpcpd1, Ehd2,
Mcm2, Adra1d, Prkcg, Mpp3, Cox10, Ccnk, Hmgcs1, Rcl1, P4ha2, Setd7, Ccdc85a, Satb1, Itsn1, Slc4a4, Svip, Slc15a5, Slco3a1, Luzp1, Zbtb35, Idh3g, Zbtb41, Htr7, Iqgap2, Idh3a, Zbtb33,
Septin8, Samd5, Kdm3b, Serpine2, Clic5, Naa16, Rcan2, Aurka, Pola2, Jarid2, Rapgef5, Pik3r6, Cxcl14, Brd10, Vav3, Dlg4, Robo4, Prkca, Stradb, Kcna7, Slx4, Atp2b4, Cd93, Vps13b, Cbx1,
Pcdh12, Ecsit, Trak1, Rps6ka1, Ythdf3, Knstrn, Adgrl4, Mios, Zfp654, Dcx, Larp4, Rfk, Xpr1, Stt3b, Vdac1, Cd6, Esrrb, Ptgr3, Pde4a, S1pr3, Nhs, Fam120a, Chpt1, Adcy9, Zmynd19,
Pgm1, Clcn4, Frat2, Tmem65, Tmem170b, Fgd4, Acot11, Chd2, Ash1l, Dusp6, Cul3, Ctnnbip1, Stc1, Wdr7, Kcnb1, Pds5b, Fam167a, Ccm2l, Slc2a4, Sipa1l2, Kbtbd13, Gls, Mical2, Dipk2b, Slc38a3,
Mvb12b, Elovl7, Klhl24, Mrs2, Ankrd28, Ccnd2, Iftap, Ifrd2, Epha7, Ppm1j, Epha4, Gng2, Arhgap20, Gucy1a1, Hey1, Tmtc2, Tspan12, Jak1, Megf10, Gck, Kirrel3, Apold1, Klhl23, Cacna1c, Klhdc3,
Phkb, Dock4, Zdhhc5, Mdga1, Tex2, Myl9, Klhl7, Ndel1, Tpm4, Jph2, Coa7, Ythdc2, Ptpn4, Cpox, Cdk17, Zfp148, L2hgdh, Vtn, Arrb1, Gon4l, Smox, Plaat1, Carm1, Rtp1, Ung,
Fars2, 4833439L19Rik, Cdc42bpg, Gnptab, Adad2, Mindy2, Ppm1l, Gid4, Tra2b, Prrx1, Rnf157, Elmo2, Mylk4, Rnf170, Steap4, Ccnd1, Ebag9, Dnajc13, Sema6c, Dlst, Ank2, Igsf9b, Cyb5b, Zfp691, Auts2,
Dcbld1, Fastkd2, Dennd2b, Prr5, Pum2, Mmut, Pcyt1a, Strbp, Ptp4a1, Ptprk, Gipc3, Efcab6, Raver2, Ulk2, Atpaf1, Col4a1, Mgll, Gpr157, Pptc7, Isoc1, Socs2, Esm1, Man2a1, Aldh1l2, Pogk,
Zbed4, Dlk1, Ppm1n, Zfhx3, Nt5dc2, Pdpr, Gucy1b1, Kyat1, Dnajc27, Dagla, Elmo1, Ssx2ip, Etv6, Trim55, Nexn, Aqp1, Bcl2l2, Pias2, Osbpl6, Prkar2a, Reep1, Shroom2, Oplah, Trak2, Cnn2,
Ostm1, Ppif, Maf, Parp6, Chst3, Dnah6, Epas1, Ndufa10, Purb, Mchr1, Ism2, Esam, Nfia, Gpd2, Nup210, Map4k3, Gpt2, Pdzd2, Dgkh, Zyg11b, Mapk10, Dip2a, Dock9, Rbpms, CYP4F22,
Polk, Tph1, Sack1d, Foxk2, Dmac2, Rapgef3, Phldb2, Hibch, Ddx3x, Pcsk1, Pcdh1, Ppp1cb, Lin9, Polr3k, Rrn3, Sox5, Egln1, Uqcrc2, Cdk19, Ptgr2, Cdc42ep3, Msh2, Dld, Dlg1, Xylt1,
Sh3bgr, Capn3, Rasgrp3, Vps41, Dach2, Ube3a, Mtm1, Igip, Nmnat1, Rnf213, Lpl, KIAA1549L, Sdha, Syne2, Acadm, Hcn4, Lcn2, Nrl, Suclg1, Ndufs8, Homer1, Ppp1r3a, Oxr1, Cd200, Fam184b, Cers1,
Hspa9, Ercc6l2, Rmi2, Lgi2, Emid1, Suco, Neb, Mapk6, Myh11, Tmem233, Slc2a12, Ccdc28b, Dnaja3, Arhgef7, Larp1b, Wwp1, Fam107b, Insr, Tcim, Slc10a7, Tjp1, Mapkapk2, Ushbp1, Dyrk2, Itprid2,
Zfp423, Kat6a, Col17a1, Nlk, Kcnn1, Slc25a30, Pabpc4, Grk3, Smpdl3b, Sparcl1, Pank4, Foxn3, Tet3, Nr2c2, Bmpr1a, Cab39l, Ndufa9, Tirap, Usp34, Iqsec3, Man2a2, Tmprss4, Ndufaf5, Arap3, Gjd3,
Ube2g1, Mecom, Gja1, Tigar, Cdon, Hipk3, Smim10l1, Eml1, Dlc1, Lasp1, Dpysl5, Mars1, Nod1, Gfpt1, Arhgef6, Tmem143, Ca3, Pld5, Adgrg1, Klf3, Msrb2, Nudt3, Tecta, Sptan1, Pcmtd1,
Hnrnph1, Lactb2, Vezf1, Chst15, Srpra, Kmt2c, Clpb, Taf1d, Prkce, Lypla1, Acadvl, Tpm1, Cdnf, Fbxo3, Cyb5d1, Sh2b3, Arc, Ipmk, Hnrnpa3, Mfap3l, Uaca, Ampd1, Hivep2, Chst2, Macir,
Snph, Filip1l, Tmem126b, Mprip, Dglucy, Ankrd23, Ccne2, Zfp750, Ubr5, Dnah8, Rnf141, Tmem132b, Klhl4, Kdr, Aco2, Zbtb18, Fbxo45, Kptn, Ermp1, Hopx, Sod2, Mylk, Nos1, Mbnl1, Parp1,
Igsf3, Prpf8, Notch1, Arhgap31, Stk10, Cln5, Rxfp2, Tlk1, Trim56, Pde4d, Pla2g6, Zfp664, Magt1, Desi2, Fblim1, Hk2, Pxdn, Gtf2i, Prps2, Nus1, Parp14, Akap5, S1pr1, Adamts9, Kit,
Ppm1f, Kcnc1, Asrgl1, Flnb, Neto2, Adamts1, Sorbs2, Helz2, Tmem178b, Nipa2, Vps54, Syngr1, Mindy3, ZNF25, Kcnn2, Cmss1, Aff1, Akap1, Casq1, Pip5k1c, Vps36, Dst, Abcb6, Dynll2, Phlpp1,
Lrrc8c, Dnajc3, Insig1, Spred2, Clcn1, Evc, Rab12, Cbfb, Ppm1a, Tmed5, Rmdn1, Ahcyl2, Actr3b, Cuedc1, She, Cald1, Slc30a9, Man1a2, Sdc3, Lbr, Mcf2l, Nfyb, Tmem204, Mcm3, Alas1,
Enc1, Cxcl12, Vegfa, Usp38, Shroom4, Tmem185a, Tnfaip1, Tm4sf1, Entpd6, Ca2, Vasp, Ctcf, Etfdh, C1qtnf3, Shmt1, Chm, Podxl, Mipep, Dhfr, Calm2, Tbc1d16, Lama3, Zfp367, Exo1, Vcam1,
Cd300lg, Calm1, Iars1, Lrrc39, Abhd18, Tspan6, Sorl1, Sdhaf3, Tln2, Hspa12b, Jam2, Plagl1, Adck1, Cacna2d4, Cfap20dc, Hmgn5, Cs, Aak1, Rab11fip2, Smc6, Slc16a3, Bfsp2, Mcam, Pkdcc, Camk2g,
Gsk3b, Casp7, Ccng1, Smim13, Nek7, Asb18, Plpp7, Azin2, Jade1, Shank3, Ret, Tbrg4, Klhl33, Ppp4r2, Golga4, Dkk3, Ggta1, Yars1, Col6a6, Ppat, Vkorc1l1, Prox1, Cstf2, Slc45a3, Fnip2,
Zfp639, Tfcp2l1, Cep68, Prima1, ZNF454, Aifm1, Sh2d3c, Rai14, Scrn3, Pitpnc1, Aplnr, Ddit3, Rnf11, Adam10, Rev1, Fnip1, Opcml, Cyyr1, Fam149b, Vldlr, Pcgf5, Hus1, Btla, Appl1, Flna,
Ube2q2, Cnot7, Atp5f1c, Tmem94, Unc5b, Slc38a4, Nampt, Ifih1, Iqsec1, Angpt2, Gnaq, Clmn, Irag1, Hsdl2, Klhdc4, Ca8, Sypl1, Ebf4, Srgap1, Slc41a1, Hsd11b1, Atp11b, Nt5c1a, Ndufv1, Pgap1,
Ak3, Lmnb1, Klk10, Arhgef12, Gng7, Adarb1, Zmynd11, Ptk2, Sppl2a, Pnpo, Angpt1, Ckmt2, Zmym2, Kcna5, Gcc2, Sanbr, Pik3c2a, Phyh, Kpna4, Zfp366, Pdzd7, Ldb2, Zfp609, Plin3, Dennd3,
Dach1, Esr1, Srr, Igfbp5, Aldh5a1, Cav2, Cyp4b1, Spop, Tob1, Cd38, Rassf8, Mrtfa, Lsm14a, Sos2, Ruvbl2, Alpl, Wars2, Cacnb3, Tnnt3, Zfp24, Slc41a3, Cul5, Slc23a2, Ncoa1, Eif4g1,
Vps13d, Apba3, Cdkal1, Slc38a10, Timm21, Metrn, Prkab2, Pds5a, Col9a1, Clip2, Fchsd2, Ltap1, Lcorl, Nppc, Rapgef2, Tnfaip8l1, Idh3b, Trp53i11, Atp1b1, Fgfr4, Pde8b, ZNF280B, Kif26a, Gabrg1, Cpt1b,
Rasd2, Itga1, Usp45, Golph3, Adk, Xiap, Kitl, Sirt3, Carnmt1, Sc5d, Fam78a, Kbtbd12, Prkacb, Slc37a4, Rhobtb2, Mpped2, Perm1, Kcnab1, Ghrl, Ano1, Pcca, Mtmr10, Lrtm1, Smc4, Tbkbp1,
Sema6a, Tomm70a, Dcun1d1, Capn6, Gca, Col4a2, Rbms2, Arap2, Hnrnpa2b1, Scn4b, Tbc1d9b, Rasgrp2, Bpgm, Atxn1, Stag2, Nos2, ZNF180, Tanc2, Adgrl1, Foxo4, Tent4b, Jak2, Col15a1, Nhsl1, Ntmt2,
Septin4, Capza2, Myh9, Tmem123, Exd2, Sema3g, Ndst1, Smad4, Dcun1d2, Mpc1, Pigo, Tdrp, Stim2, Calcrl, Bdh1, Ccdc167, Otud4, Nrp2, Galnt1, Ptprb, Zfp467, Erap1, Pygm, Epb41, Kcnc4,
Ssu2, Rxra, Otud6b, Nadk2, Ugp2, Tmem268, Icam2, Qser1, Tmem201, Erg, Adcy4, Enpp5, Prkg1, Bcl2, Arhgef15, Arl6ip6, Bpnt2, Tgfbrap1, Pakap, Sh3tc2, Adcy1, Sema6d, Uhmk1, Pnpla8, Palmd,
Zcchc14, Tm9sf3, Isca1, Pls3, Uhrf1, Ccdc146, H1f4, ZNF644, Crot, Patl1, Gdpd5, Pgm2l1, Gda, Tfpi, Bltp2, Itpr1, Jcad, Hdlbp, Mcc, Tmcc1, Dchs1, Pcnx1, Ubxn2a, Eif2s2, Alkbh5,
Rnf212b, Taco1, Nova2, Calcr, Ybx2, Zfp91, Ppm1h, Nav1, Zhx1, Trim67, Ptprs, Ephx2, ZNF606, Adipor2, Sel1l3, Thrsp, Creb1, Acsl1, Sema7a, Fbxl5, Flt4, Arsi, Alkbh8, Actn4, Actc1,
Hspd1, Slc25a12, Stab1, Optn, Slc25a4, Ttbk2, Fli1, Uqcc1, Dnmt3a, Slx4ip, Kctd17, Cnot6, Slc2a3, Kcnj8, Hirip3, Dhcr7, Dtx4, Cacna2d1, Igfbp3, St8sia4, Narf, Cobll1, Tarbp1, Rtp4, Poln,
Tmem184b, Mgst1, Tti1, Pla2g7, Btnl9, Slc1a3, Vdac3, Atp8a1, Tafa3, Ppp3cb, Msh3, Tmtc3, Ptprz1, Tie1, Tcof1, Dennd4c, Celsr2, Phkg1, Cldnd1, Phka1, Ccdc50, Mdh2, Lgalsl, Hipk1, Fzd7,
Usp24, Tek, Cds1, Marchf6, Tsc22d2, Ppp1r1a, Psap, Prex2, Plekhb2, Btbd3, Ccdc88c, Mss51, Zfp41, Myo1d, Heg1, Nr3c1, Gng11, Oxsr1, Mmrn2, Ibtk, Kat14, Tfrc, Nhsl2, Ccdc85c, Sntb1,
Tubd1, Kcmf1, Cdca7, Vipr1, Ctnnb1, Pgcka1, Pkia, Htra1, ZNG1A, Lgr4, Efnb2, Tfdp1, Nedd9, Trappc8, Kif26b, Srgn, Afdn, Ncor1, Col22a1, Cav1, Scn4a, Pdzd9, Sh3bgrl, Spopl, Ddo,
Phf20l1, Sapcd2, Bmi1, Dmac2l, Smco1, Ddah1, Mfsd8, Pdgfa, Sptbn1, Ids, Edn3, Oxnad1, Cip2a, Qrsl1, Syt3, Plxna2, Aimp2, Notch3, Mtfp1, Pdgfrb

Set: GSE160083,GSE160084 2 V 3 TAMOXIFEN MOUSE
Study: GSE160083, GSE160084
